# PKN2 knockdown 96h PC3

Organism: Homo sapiens
Source: Enrichr library L1000 Kinase and GPCR Perturbations
Set type: genes differentially expressed after knockdown, knockout, mutation or overexpression of the named gene
Resource: https://clue.io/

Up-regulated or higher (300):
AAGAB, ACTG1, ACTL7A, ADRA1A, AFF1, AIPL1, AKAP5, AMOT, AP3S2, APBA1, ARHGAP1, ARHGAP26, ARL4D, ATG4B, ATP5F1B, ATXN8OS, B4GALNT1, BAIAP2L2, BCL7B, BRAF, BRINP2, BTRC, BUD31, C14ORF56, CABP5,
CACNA1C, CARD14, CCDC9, CCIN, CCR4, CD28, CD300A, CD40LG, CD6, CD84, CDC14A, CDX4, CEACAM21, CELF1, CELF3, CHD2, CHMP3, CHRD, CHRM4, CIB2, CNGA1, CNTFR, COLEC10, COLQ, CRCP,
CRHR1, CTC1, CTDSPL, CTIF, CXCR1, CYP19A1, CYP2C19, DGCR2, DGCR5, DIPK2B, DKFZP434A062, DLGAP2, DNAI4, DNAJC22, DNAL4, DRD1, DRICH1, DTNB, EDA, EIF2B4, EIF4EBP2, EIF4ENIF1, EMC3, ENTREP2, EPN3,
EXOC6B, EXTL1, F2RL2, FBXO22, FER1L4, FETUB, FGF20, FGF23, FLAD1, FLJ20712, FMO6P, FOXN3-AS2, GAK, GBX1, GCNT4, GFM1, GHITM, GP9, GPATCH4, GPR107, GPR21, GPR3, GRIN1, GRIN2B, GRM5,
GRM6, GSK3A, GUCA1B, GUCY1A2, GUCY2F, H2AC4, H2AP, H2BC13, HCG9, HECW1, HLCS, HNRNPA2B1, HOXC5, HPS1, HR44, HRH3, HSPA9, HTR1A, HTRA2, IBA57, IGF2R, IGHG1, IKZF2, IL21, INE1,
INHBC, INKA2, KCNA10, KCNA2, KCNG1, KCNIP2, KCNJ9, KCTD17, KEAP1, KIR2DS4, KLF17P1, KLK13, KLK14, KPLCE, KREMEN2, KRT12, KRT85, KRTAP5-8, KSR1, LAMA4, LCOR, LETM1, LIMS3, LINC00574, LINC02249,
LOC100093698, LOC100130354, LOC100505870, LOC100506571, LOC441601, LOC79999, LPCAT3, LRRN2, LYPLA2, LYPLA2P1, MAN1A1, MAPK8, MARS1, MC3R, MEPE, MGAT1, MINK1, MOGAT2, MS4A5, MTMR3, MUC8, NCR1, NCR2, NCR3, NDUFAF5,
NECAB2, NEU3, NEUROD4, NFATC4, NMRK1, NOX3, NSD3, OBP2A, ODAD2, OR10J1, OR11A1, OR12D2, OR12D3, OR1E1, OR1F1, OR1F2P, OR2J2, OR2S2, OR7A17, OR7E156P, OTOF, P2RX2, PAX4, PCDHGB5, PDE1B,
PDE4C, PDE7B, PDIA2, PDYN, PEX26, PIK3C3, PIK3R4, PKD1L1-AS1, PKDREJ, PMFBP1, PRAMEF12, PRKACG, PRO2964, PROP1, PRPH2, PRR34, PSG11, PTCD3, PTGDR2, PTGER3, PTK2, PTPA, PTPN9, PTPRT, PUM2,
PVT1, R3HDM1, RAP1GAP, RARB, RFX3, RGSL1, RMND5A, RNF185, RPIA, RPL12, RPL18, RPL24, RRH, RUBCN, SAG, SART3, SCAND2P, SGSM3, SHBG, SLC19A4P, SLC24A2, SLC25A6, SLC39A9, SLC4A5, SLC5A4,
SLC6A5, SLC8A1, SLC9A7, SMARCA2, SNAPC5, SNRNP27, SNTB2, SPIN2A, SPINT3, SPR, SPTBN4, SRPK2, SSNA1, SSTR3, STARD5, SYNGR1, SYT12, TAS2R14, TBC1D1, TBL1Y, TDRD1, THPO, THRB, TIMM17B, TMEM143,
TNK1, TNR, TPT1, TRAPPC12, TRHR, TRPC3, TRPV5, TRPV6, TSSK2, UBAP1, UBC, UBE2A, UBE2D4, UBOX5, UNC93A, UROS, VCPIP1, VPS41, VWA7, WNT8B, WRNIP1, WSCD2, XKR8, ZNF154, ZNF460

Down-regulated or lower (300):
FBXO4 BMP15 ZNF407 LRRC75B RXRB OPRM1 ZNF362 LOC1720 KRT3 VENTXP1 GPR137 TNN TJAP1 TEF HCG4 PAX3 HNRNPA3P1 CCDC181 SMG7-AS1 ALDOA MTNR1A PIN1P1 PDE11A PCDHGA1 GALR2
SH2D3A APBB1 RBMXL2 LOC100287483 CREG1 MLNR HSD17B8 GRIN2D TAB1 PCDHA6 PQBP1 MORC1 PDE6C GPR135 POU1F1 FZR1 EXOSC1 L3MBTL1 FOXL1 DLX4 ZNF197 RAB8A ZPR1P1 IMPG1 NECTIN1
CRYBA1 PDE6A PTTG2 TMCO1 RB1 SNW1 USP53 PDX1 TRIM27 IL12B GRM1 AKIRIN2-AS1 MT1HL1 HS3ST3B1 SLC12A1 KRTAP9-9 VPS53 PRKAA2 PHAF1 SEC14L4 TCL6 FOXD3 CCDC57 DKFZP547G183 ZC2HC1C
WRAP73 EFCAB11 SHH LOC257152 FLJ13224 ZNF142 DBF4B GHSR SAFB ELOA2 MYCN B9D1 SP2 MYH13 HES2 GLI2 ZNF221 ANKRD36BP2 ATXN7L1 ZNF234 MAP2K5 TAS2R9 ELAC1 ADRA1B MAGEC3
TTTY2 PRKG2 DDX25 BMP8B PADI4 CCDC40 PBOV1 CYP4A22 TTLL5 SSTR5 MTNAP1 CCHCR1 ZSCAN12 AP4E1 AMELY LOC100131298 HCRTR2 SIGLEC7 DRC3 BTF3P11 CBARP SCCPDH RPS6KA6 ADGB GABRG3
ADAM5 MLL4 GRIK4 NHLH2 QPCTL MGAT3 TRIM46 CBX8 KIF24 PPIAL4A ZNF214 TMEM94 SIRT3 IRGC GDNF JAK3 ITFG2 MAG EPM2A HEXA-AS1 ZNF174 IFNA2 NPY2R H4C6 OGFR
ANP32A-IT1 GLRA3 LBX1 MTRF1L SIX5 OMP PDE6H NDUFB7 NEUROG3 CCDC134 PPARA ZNF614 DNAI2 GBX2 ZNF440 SLC25A42 RPS20 RNF17 C10orf95 TMEM156 KCNH6 ZBTB33 SCNN1D DCLK2 DUX4L8
FGF8 INSL5 PLA2R1 OR3A2 ZNF771 DAO CACNG5 ZNF37BP COL4A3 ST8SIA2 CHMP4A COQ8B CNGB3 C2CD3 LFNG DRC11 RFX1 OR2W1 RBMY2FP CCAR2 MUSK VDAC1 IDI2-AS1 LRIT1 GIPR
ZNF334 FLJ21369 MYLK3 KLK15 ADAM3A NTN1 USP48 DVL2 POLH ID2B HIRIP3 INSRR USP22 BPNT1 TSPY1 CNDP2 ZKSCAN4 FNDC11 MBOAT7 SPHK2 NPHP1 MKRN7P CHRNA4 SOX14 TP53AIP1
OR7E87P DELE1 CROCCP3 ESRRB RETN RBM48 CLCN5 SPATA31C2 SEC14L3 TAS2R7 ACTB HTR7P1 IL12RB1 DMC1 ACOT11 LOC51145 IFT54 HOXB8 BRF1 SPRYD7 IFNA8 LRRC14 F2RL3 USP49 PPP1R37
ACOXL TNP2 HCRTR1 H4C13 CDK3 IL4 TLL1 HSD3B1 MAP3K13 FDPS KRTAP4-7 NIN GNAT3 EXO5 GNRHR MROH9 PPY2P MIA2 ZNF442 ZXDB ERC2-IT1 MAK SEMA3D CYSLTR1 RPL8
PIK3R2 MAGEB4 FOXD2 LOC220077 VSX1 CDKL5 TRMT44 PHF2 CRYGC FLT3LG SLC5A12 TACR1 EFNA2 PPIA MGC4859 SPATA1 NRG2 TIGD6 GSC2 ACSBG1 TRPC5 NPHP4 ATP8B3 CFAP43 ADCY10
